Organism: Homo sapiens
Source: Enrichr library LINCS L1000 Chem Pert Consensus Sigs
Set type: genes differentially expressed after treatment with a drug or compound
Resource: https://maayanlab.cloud/sigcom-lincs/#/Download

Up-regulated or higher (248):
ACAA1, ACTG2, ADH1B, ADIPOQ, AEBP1, AK1, AK4, AKAP12, ANO1, ARG1, ARHGAP5, ARPP19, ASPN, ATP2A3, AZGP1, BAD, BIRC3, C2CD2, CA2, CAMP, CAV1, CAV2, CCL8, CCN2, CCNB2,
CCP110, CD320, CD38, CD52, CDC20, CDC42EP3, CDC45, CEACAM7, CEACAM8, CEBPZ, CENPU, CEP170, CFD, CFH, CHD1, CHRDL1, CILP, CKS2, CLDN8, CLEC11A, CMPK1, CNN1, CNTN1, COL10A1, COL14A1,
COL16A1, COL1A2, COL3A1, COL5A2, COMP, CORO2A, COX7A1, CRISPLD2, CRK, CSRP1, CTSH, CXCL11, CXCL12, CXCL14, CXCL9, CYCS, CYP4B1, CYTIP, DCN, DEFA4, DGLUCY, DHDDS, DIPK1A, DKK3, DLD,
DNAJA3, DPYSL3, DTL, E2F2, EAF2, ECM2, EDNRA, EFEMP1, EGF, EGR3, EHF, EIF5, ELANE, ERAP1, ERAP2, ETF1, EXO1, FABP4, FADS3, FAM111A, FBLN1, FHIT, FKBP1B, FLNA, FRZB,
FZD6, G0S2, GALC, GAS1, GBP1, GINS1, GINS2, GNA11, GNPTAB, GPD1L, GREM1, GSTP1, HAT1, HBB, HBD, HEPH, HERC6, HPGD, HSD17B6, IFI44, IFI44L, IFI6, IFIT3, IFIT5, IGF1,
IL7R, IMPA1, ISG15, ISG20, ITGAE, JCHAIN, KIF20A, LBH, LCN2, LGALS3BP, LGALS4, LMNB1, LMOD1, LSM5, LTF, LUM, LXN, MAD2L1, MALL, MARCKSL1, MCM7, MDK, MEIS2, MFAP5, MLPH,
MME, MMP9, MPHOSPH8, MSMB, MT1E, MT1F, MTERF3, MTUS1, MX1, MYLK, MZB1, NBL1, NDC80, NDNF, NEFH, NETO2, NFE2L3, NLRP2, NMI, NMU, NPY, NRIP3, NXT1, OAS3, OGN,
OLFM4, PARPBP, PBK, PCDH9, PCLO, PCNA, PCP4, PCSK5, PDGFRL, PID1, PKP2, PLAAT4, PLBD1, PLN, POLE3, PON2, POU2AF1, PRG2, PRKAR2B, PRPF4, PSMB2, PTGER3, QRSL1, RAG1, RANBP1,
RARRES1, RFC5, RPS6KA5, RRM2, RSAD2, RUFY3, S100A12, SCNN1A, SEMA3C, SFRP4, SH3BGRL, SLC25A12, SLC26A2, SLC26A3, SLC4A4, SMC2, SOD2, SORBS1, SP3, SPARCL1, SPON1, STEAP1, STIL, SULF1, SULT1C2,
TAGLN, TCF21, TCL1B, TCN1, TFRC, THBS1, TMC5, TMEM158, TRAPPC3, TRIM14, TRIM2, TRIM22, TSPAN8, TSPYL5, TUBB6, TYMS, UBQLN2, UCHL1, VDR, VPS13C, WTAP, XK, ZBTB18

Down-regulated or lower (247):
TTC9, GATA3, CXADR, TM4SF1, MAMLD1, PFKP, TJP2, PHACTR2, CADM1, HERPUD1, OPHN1, SLN, ACTA1, NDFIP1, TRPS1, CLNS1A, ADARB1, KRT17, TTN, EMX2, UPK1B, CYP3A7, CPNE1, ZNF395, ALB,
CTNNA1, FBN2, HSPA8, IL2RB, EIF3H, DKK1, HAMP, FNTA, MAST4, SALL1, CREB5, PEG3, SERPINB2, ENOPH1, TNFAIP1, DDIT4, PRAME, BPGM, PGBD5, CERS2, TBL1X, FGB, MVP, ZDHHC14, HMG20B,
TNIP1, CPS1, SPART, KRT1, AQP3, PXDC1, TSG101, NDRG1, FAM117A, LRBA, CHST11, NCOA6, PARP4, TMEM45A, CX3CR1, KCTD5, HLA-B, KRT6B, SIRT3, TRIM29, SETBP1, ABHD2, DAB2, ARL6IP5, RHBDF1,
COLEC12, DYNLRB1, PPBP, DNASE1L3, CD14, WWC3, SELENOP, EIF1, ZIC1, IL33R, CD300A, KLHL41, VIM, SLC38A1, PPM1H, PRKCQ, FARP1, EIF1AY, RPL35A, CORO1A, TALDO1, GPR37, RASGRP3, DNAJC12, EPS8L2,
CSF1R, ORAI3, SCRG1, TLR4, COQ8A, SLC9D1, AKR1C2, SGK1, DAPK1, RPS4Y1, SHROOM2, VAMP8, DSP, KYNU, CNOT4, SPINK2, ADAMTS1, IMPA2, HACD1, SEL1L3, MKNK1, STC2, EIF2S2, MAP7, EFHD1,
ATP2A2, TACSTD2, KRT13, DOK5, KRT18, SLC47A1, KLF9, RGL2, CPVL, SPRR3, SLCO4A1, KRT6A, MAGEA12, TNFRSF1A, P4HA1, TFPI2, CARMIL1, WDTC1, MUC5B, FST, ALDH3B1, S100A14, DSG3, SRGN, AHSG,
S100A10, SLC7A1, BPTF, SERPINB6, IGFBP1, ZFP36, PLCB1, SQOR, ALDH1A2, BGN, SLC2A4RG, IFITM3, RPN2, STC1, FOXG1, MYOT, SLCO2B1, DEFB1, FUCA1, GSTA1, CD99, STAB1, COG7, DLK1, S100A8,
PAPSS2, KRT14, CREB3L2, PERP, CNPY3, LRP10, SEC14L1, MAGEA6, CYP1A1, TXNIP, CEMIP, ACTN2, RPS25, HSPA2, GNAS, CLU, SPRR1B, HDLBP, P4HTM, SDC2, FABP7, SLC2A5, S100A2, PIP4K2A, CSTA,
HLA-A, DDAH1, HPCAL1, KCNJ16, SERPINA1, PPP2R2B, SIK1, BMP6, BHMT, KRT5, HOXC10, PLPPR1, ADGRG1, WNK1, CDKN1A, AGT, FAM110B, CLDN10, COL9A3, SPRR2B, ENO3, S100A7, SLPI, HMOX1, CD55,
MAFB, DDX3Y, GRB10, BEX1, SERPINA5, MLLT3, TGFBI, TNFRSF11B, NBR1, CFAP298, GNAI1, PINK1, SCEL, MCOLN1, SPP1, TSC22D3, KDM5D, PNOC, PRDX3, TFPI, S100A11, DCPS

Gene list: Articaine
